CRCGN015_MCF10A.WT.HP_24H:E05
Homo sapiens, Harmonizome dataset Carcinogenome Chemical Perturbation Carcinogenicity Signatures

tricresyl phosphate 33.66 um perturbation at 24 h in MCF10A.WT.HP (Carcinogenome)

Set type: small molecule perturbation
Association: gene-small molecule perturbation associations by differential expression of gene following small molecule perturbation
Measurement: gene expression by L1000 assay

Increased expression (5):
SPAG4 MAMLD1 IGHMBP2 MNAT1 LAGE3

Decreased expression (6):
COPS7A, CD320, FABP5, GDF15, TCTA, YME1L1
